Organism: Homo sapiens
Source: Enrichr library LINCS L1000 Chem Pert Consensus Sigs
Set type: genes differentially expressed after treatment with a drug or compound
Resource: https://maayanlab.cloud/sigcom-lincs/#/Download

Up-regulated or higher (247):
ABHD3 ACD ADGRG2 ADIRF AHCY AKR7A3 ALDOB ALOX5 AMIGO2 ANKRD11 ANPEP ARHGAP29 ARNT2 ASPH ASPN ASS1 ATP2A3 AZGP1 BACH2 BANK1 BICC1 BID BMP2 BRD4 CA2
CAMKK2 CAMSAP2 CANT1 CBS CCL19 CCND1 CD40 CDC20 CDC7 CFD CFH CHAC1 CHN2 CLGN CLIC5 CNN3 COL5A2 COL6A2 CRK CRP CSNK1G3 CTSA CXADR CXCL2 DCK
DDAH1 DDX3X DEFB1 DEPDC1 DNAJA3 DNM1L DUSP5 EEF1A2 EEF1E1 EFHD1 EIF2S3 EIF5A EIF5B ERGIC2 ETFA EVA1B EXT1 F13A1 FABP4 FAM13B FASN FGFR2 FIS1 FKBP4 FRZB
FUT1 G0S2 GABBR1 GATM GCHFR GNAS GNB2 GNG11 GOLGA8A GOLM1 GREM1 GSPT2 GSTM3 HDHD5 HINT1 HMGA1 HMGB1 HNRNPH3 HNRNPM HOXB2 HOXB6 HOXC10 HOXC6 HSPA2 HSPH1
IDH3A IFNGR2 IL6 INA INHBB JCHAIN JPT1 KLF13 KRT14 KRT17 KRT18 KRT19 KRT23 KRT8 LACTB2 LAP3 LDHA LGALS4 LGR4 LMNB1 LOXL2 LPL LRFN4 LSM5 LSM8
LUM LY6E MAGEA3 MAGEA6 MAPK6 MCM4 MCM5 MCM7 MGLL MMD MRPL12 MRPS2 MT1E MT1M MTRR MXRA5 MYBL1 NETO2 NME1 NMNAT2 NMU NNMT NRGN NUAK1 NUP85
NUP93 NUSAP1 NVL NXN ORC1 OSBPL8 PAEP PAPSS2 PAX5 PBLD PCK1 PCLAF PCLO PEG10 PES1 PF4 PFKL PGLS PIK3C2B PIP PLA2G4A PLAAT3 PLIN1 PLPP2 PLS1
PLXNB2 PMM2 PPARG PRKAR2B PRMT7 PRR15L PSMA7 RALYL RANBP1 RBM26 RELB RGCC RND3 RTN2 SCAF11 SCGB1D2 SCGB2A2 SDC2 SGCE SIRT1 SLC16A5 SLC26A3 SLC38A1 SLCO3A1 SLCO4A1
SMARCB1 SMC1A SMCO4 SNAP25 SPINK1 SPON2 SPP1 SRI SRM SST STAG3 STIP1 SUB1 TBC1D9 TCEAL9 TCFL5 TCL1A TENT4A TERF1 TESK1 TFAP2A TFPI2 TFRC THAP11 THY1
TIMP1 TM4SF4 TMEM100 TMEM259 TMPRSS3 TMSB15A TNNT1 TOB1 TP53BP2 TPD52 TSPAN4 TTLL12 TXNDC9 TYMS UCP2 VCAM1 VPREB3 WASHC4 YBX3 ZFPM2 ZNF281 ZNF532

Down-regulated or lower (245):
ABCC5, ABCG2, AGR2, AHR, AKR1C2, AKR1C3, ALDH1A1, ALOX5AP, AMACR, AMD1, ANGPT1, AOC1, APBB2, ARHGEF3, ASCL1, ASXL2, ATP6V0E1, ATP6V1D, ATP8A1, B3GNT2, BAALC, BCL2A1, BHLHE41, BTN3A1, BTN3A2,
BTN3A3, C1QTNF3, C2CD2, C3, CASP10, CCL5, CD14, CD2, CD3D, CD48, CD69, CD74, CD8A, CD9, CDH1, CDH2, CDKN1A, CEMIP, CETN2, CFI, CNN1, COG7, COLGALT2, CORO1A, CRYBG1,
CSNK2A2, CST7, CSTA, CTNNB1, CTSH, CYB5R1, CYP1A1, CYP1B1, DDIT3, DDIT4, DES, DLK1, DNAJB6, DNTT, EDNRB, EHBP1, EIF1AY, ENC1, ENO2, EPHX1, ESR1, EYA2, FABP7, FAM8A1, FASTKD5,
FN1, FOSL2, FUCA1, FXYD3, GABRP, GASK1B, GATA2, GATA3, GIMAP6, GLIPR1, GNA14, GPER1, GPM6B, GRB10, GRIA2, GSTA4, GYPC, HACD1, HBB, HCLS1, HERPUD1, HLA-B, HLA-C, HLA-F, HOPX,
HPGDS, HSPA5, ICA1, IGBP1, IL13RA2, IL2RG, IL32, IL33, IPO13, IRF6, ISCU, ITM2A, KAZN, KCNMB1, KDM5D, KLK11, KYNU, LCK, LCN2, LEF1, LGALS3, LGR5, LIPG, LPIN1, LPXN,
LTF, LZTS3, MAFB, MAGT1, MALL, MAN1C1, MELK, MERTK, MGAT4A, MGP, MMP1, MMP7, MPPED2, MR1, MS4A6A, MSMB, MSMO1, MUC4, MXRA7, MYLIP, NDRG1, NEU1, NFIL3, NME4, NRCAM,
NRN1, ODAM, OPHN1, OSR2, PAN2, PARM1, PCP4, PCYOX1, PGC, PHACTR1, PHLDA2, PI3, PKIG, PLA2G2A, PLOD1, PLP1, PLPP3, PRF1, PRKCH, PRKCQ, PSMB8, PTHLH, QPRT, R3HDM2, RARRES1,
RBP1, RBPMS, RDH11, RGN, RGS4, RHOB, RHOC, RHOH, RMND1, RNASET2, RPA2, RPS4Y1, S100A12, S100A7, S100A8, S100A9, S100P, SASH3, SAT1, SCD, SCD5, SELL, SEMA4D, SERINC3, SERINC5,
SERPINA1, SERPINB6, SFRP4, SIDT1, SLA, SLC14A1, SLC15A2, SLC6A14, SNTB1, SORBS1, SORBS2, SORL1, SPARC, SRPX, ST3GAL5, STEAP1, STK17A, SYNE1, SYT11, TARP, TCEAL1, TCN1, TCTA, TFCP2L1, TGFBR2,
TLR4, TNFAIP3, TNFRSF1B, TNIP1, TPD52L1, TPSAB1, TRH, TRIM22, TRIM38, TSPAN7, TXNIP, UBL5, UQCRH, VLDLR, WFDC2, ZFP36, ZMAT3, ZNF134, ZNF274, ZSCAN18

Gene list: MD-920
